Organism: Homo sapiens
Source: Enrichr library LINCS L1000 Chem Pert
Set type: genes differentially expressed after treatment with a drug or compound
Resource: https://clue.io/

Up-regulated or higher (27):
- AREG (amphiregulin)
- ARL4A (ARF like GTPase 4A)
- CASP10 (caspase 10)
- CCL20 (C-C motif chemokine ligand 20)
- CD24 (CD24 molecule)
- CDKN1A (cyclin dependent kinase inhibitor 1A)
- CHAC1 (ChaC glutathione specific gamma-glutamylcyclotransferase 1)
- CLGN (calmegin)
- DDX3Y (DEAD-box helicase 3 Y-linked)
- EIF1AY (eukaryotic translation initiation factor 1A Y-linked)
- ENDOD1 (endonuclease domain containing 1)
- EPS8 (EGFR pathway substrate 8, signaling adaptor)
- FOLR1 (folate receptor alpha)
- GREM1 (gremlin 1, DAN family BMP antagonist)
- HEY1 (hes related family bHLH transcription factor with YRPW motif 1)
- KDM5D (lysine demethylase 5D)
- NES (nestin)
- NNMT (nicotinamide N-methyltransferase)
- POSTN (periostin)
- PRPF40A (pre-mRNA processing factor 40A)
- RPS4Y1 (ribosomal protein S4 Y-linked 1)
- SNX13 (sorting nexin 13)
- SPINK1 (serine peptidase inhibitor Kazal type 1)
- TMEM87A (transmembrane protein 87A)
- TMSB15A (thymosin beta 15A)
- TOX3 (TOX high mobility group box family member 3)
- ZMYM2 (zinc finger MYM-type containing 2)

Down-regulated or lower (33):
- PLEKHM1 (pleckstrin homology and RUN domain containing M1)
- BID (BH3 interacting domain death agonist)
- PTGDS (prostaglandin D2 synthase)
- PSAP (prosaposin)
- GZMB (granzyme B)
- ABHD2 (abhydrolase domain containing 2, acylglycerol lipase)
- FRY (FRY microtubule binding protein)
- GRHPR (glyoxylate and hydroxypyruvate reductase)
- MELK (maternal embryonic leucine zipper kinase)
- PDHX (pyruvate dehydrogenase complex component X)
- ENO1 (enolase 1)
- CD8A (CD8 subunit alpha)
- ADA (adenosine deaminase)
- SFRP1 (secreted frizzled related protein 1)
- ABCD3 (ATP binding cassette subfamily D member 3)
- CSF2RB (colony stimulating factor 2 receptor subunit beta)
- VDAC1 (voltage dependent anion channel 1)
- AQP1 (aquaporin 1 (Colton blood group))
- CXCL9 (C-X-C motif chemokine ligand 9)
- XIST (X inactive specific transcript)
- ADIRF (adipogenesis regulatory factor)
- APOBEC3B (apolipoprotein B mRNA editing enzyme catalytic subunit 3B)
- LMO4 (LIM domain only 4)
- GNLY (granulysin)
- CREM (cAMP responsive element modulator)
- CXCL10 (C-X-C motif chemokine ligand 10)
- CLU (clusterin)
- TBX3 (T-box transcription factor 3)
- SLC26A2 (solute carrier family 26 member 2)
- DDX17 (DEAD-box helicase 17)
- HBB (hemoglobin subunit beta)
- BASP1 (brain abundant membrane attached signal protein 1)
- MEIS1 (Meis homeobox 1)

Gene list: LJP007 HEPG2 24H-tivantinib-0.37
